# Succinobucol

Organism: Homo sapiens
Source: Harmonizome dataset DeepCoverMOA Drug Mechanisms of Action
Set type: drug perturbation
Association: gene-small molecule associations by differential expression of gene following small molecule perturbation
Measurement: protein expression by mass spectrometry

High expression (99):
ABCD4, CHPF, PLIN2, RNF7, PRELID3B, ATF6B, ABHD4, NDST2, PRELID1, TMEM98, TNFRSF12A, BTBD3, PLSCR3, HMOX1, IFRD1, NIBAN1, CHAC1, UBIAD1, CDC42SE2, ALKBH3, PBXIP1, CCDC158, IDUA, SLFN5, UPP1,
TRIB3, PCK2, PFN2, TMEM87B, ERVMER34-1, MRPL30, MT2A, SLC38A2, ITGA6, SREBF2, ZFP62, VSIR, TIMP3, PDCD4, SKIL, LAMP1, B4GALT3, CBY1, ABHD5, GJC1, SGSH, SESN2, SEC24D, PNPLA2, HSPA13,
SLC22A23, CASP10, PIGL, OS9, PSIP1, LAMC2, LMAN2, FGFR2, HID1, CREB3L2, TMEM185B, DENND2D, HYOU1, ALDH3B1, SLC39A7, NUCB2, WARS2, ZBED6, SIGIRR, SIL1, RNF170, SEL1L3, SEC11C, CNTRL, MYH13,
FTH1, CDPF1, NR1H2, CLIC3, ADCK5, RFFL, SLC30A1, PYGM, HSPA5, ZNF526, ABLIM3, SLC7A11, SERPINB8, ABCC2, ALDH1L1, CYP4F11, ECHDC3, DNAH6, CRELD2, ADGRG1, ATP9A, BAD, MSLN, H1-4

Low expression (100):
LMOD1 ZFTA MCL1 STEAP1 RAD52 ALDH1L2 ABHD2 NR1D2 KSR2 FAR1 RHBDD2 FAAH2 SELENOF C6orf89 KMT2B SARAF PTBP1 RNF139 IL17RB SMIM19 SLC26A11 SLC4A11 SELENOK TMEM126B TOR4A
ZNF296 AMZ2 SYNE4 VIM REEP1 LMBRD1 ZNF57 SYN2 SLC6A6 ZNF106 DUS4L FAR2 CHCHD2P9 RNF115 NFE2L1 GALNT5 SCD PRR11 CXCL16 UGCG CKS2 TMBIM6 MARCHF7 ARSK TACSTD2
SLC2A4RG MIEN1 PLD6 LRP10 COQ4 WLS EEF1A1 MYLK NPW MIEF2 DKK1 COL6A6 ALG12 NDUFB8 PIP EIF4EBP1 HECW2 HEXIM2 ZNF484 ADGRG6 TSPOAP1 SLC6A8 PPT2 GPAT2 TTLL4
CLCN2 NGFR GHITM CCDC170 RTN2 ENTPD4 IFI30 MGA CMIP SLC26A2 NCOA1 UBE2S NDUFA7 RNF26 ZG16B CASKIN1 SLCO4A1 POMT2 PAQR7 DPY19L1 PPM1L UBE2B SDF4 ASPM LRRC45

Link: https://pubchem.ncbi.nlm.nih.gov/compound/216325
